Set: LJP007 HT29 24H-HG-14-8-02-3.33
Species: Homo sapiens
Database: Enrichr library LINCS L1000 Chem Pert
Set type: genes differentially expressed after treatment with a drug or compound
Resource: https://clue.io/

Up-regulated or higher (40):
ALDH1A1, ANPEP, CAPG, CDH3, CFB, CFD, CST1, CXCL14, CYP4B1, DEPP1, DRAM1, FLRT3, GATA3, GNG11, HBB, JUND, LYN, MPZL2, NRN1, PERP, QPCT, RAB25, RBP1, SGK1, SLC2A3,
SOD2, SQSTM1, STOM, TACSTD2, TCIM, TENM1, TFPI, TNFAIP3, TPBG, TRAPPC6A, TSPAN5, VLDLR, VWA5A, WFDC2, YPEL5

Down-regulated or lower (19):
- CHST15 (carbohydrate sulfotransferase 15)
- ENPP2 (ectonucleotide pyrophosphatase/phosphodiesterase 2)
- RPP38 (ribonuclease P/MRP subunit p38)
- AKR1C3 (aldo-keto reductase family 1 member C3)
- PLEC (plectin)
- TES (testin LIM domain protein)
- PBK (PDZ binding kinase)
- VDAC1 (voltage dependent anion channel 1)
- RGS2 (regulator of G protein signaling 2)
- SLC38A1 (solute carrier family 38 member 1)
- SOX9 (SRY-box transcription factor 9)
- PXMP2 (peroxisomal membrane protein 2)
- ATP1B1 (ATPase Na+/K+ transporting subunit beta 1)
- KCTD12 (potassium channel tetramerization domain containing 12)
- SCRG1 (stimulator of chondrogenesis 1)
- SNX7 (sorting nexin 7)
- HLA-DPA1 (major histocompatibility complex, class II, DP alpha 1)
- KLK11 (kallikrein related peptidase 11)
- GZMB (granzyme B)
